Foxo1 KO mouse GSE36948 sample 2493
Mus musculus, Enrichr library Gene Perturbations from GEO

Study: GSE36948
Set type: genes differentially expressed after knockdown, knockout, mutation or overexpression of the named gene
Resource: http://www.ncbi.nlm.nih.gov/geo/

Up-regulated or higher (271):
2010320M18Rik, 2610524H06Rik, 2810001G20Rik, 2900060B14Rik, A730008H23Rik, Abhd17a, Acaa2, Acot13, Afg1l, Agpat3, Agtrap, Aimp1, Alas2, Aldh1a1, Alg1, Alkbh7, Amy2a5, Anapc13, Anxa5, Ap1s1, Ap2s1, Apoc1, Arf5, Atp6v1g1, Atrip,
Avp, B3galt6, Baalc, Basp1, BC003965, BC031181, Bckdhb, Bloc1s4, C1qb, C1qc, C1qtnf4, C2, Camk1, Cavin3, Cbr3, Ccdc124, Ccdc90b, Ccl17, Ccnq-ps2, Cdk5rap1, Cfap418, Cfap90, Chi3l1, Chmp1b2, Chmp5,
Chpt1, Cnpy2, Coa6, Commd5, Cox20, Cox5b, Cox6c, Cox7a2l, Crhbp, Cxcl14, D8Ertd738e, Dctn3, Ddn, Dedd2, Dennd10, Dnlz, Dtnbp1, Dusp28, Dynlt3, Eef1akmt1, Emc8, Enho, Etfa, Etfrf1, Exosc5,
Fam162a, Fam181b, Fbxl15, Fgfr1op2, Fos, Gdpd3, Gfap, Ghitm, Ginm1, Glrx, Gm14325, Gm266, Gm4832, Gm5801, Gng13, Gpn2, Gpr135, Gpr19, Grcc10, H2ac10, H2ac12, H2ac13, H2ac15, H2ac19, H2ac20,
H2ac22, H2ac7, H2az1, H2az2, H2bc14, H2bc15, H2bc7, H2bc9, H4c11, H4c12, H4c9, Hba-a1, Hbb-b2, Higd1a, Hint2, HIST1H2AP, Hjurp, Hmox2, Hspa5, Igf2, Inafm1, Ino80b, Ip6k2, Junb, Kcne5,
Lcmt1, Lgals1, Lgmn, Lsm4, Macrod1, Magoh, Mapre1, Mc4r, Mcrip2, Med30, Metrn, Micos13, Mroh7, Mrpl16, Mrpl30, Mrpl52, Mrpl53, Mrpl54, Mrps24, Mrps30, mt-Nd4l, Mtln, Mvb12a, Nat14, Nat8f1,
Ndufa6, Ndufb5, Necap2, Nenf, Nkx6-2, Nme3, Nms, Nosip, Nr6a1, Oaz1-ps, Opa3, Ostf1, Oxld1, Pals2, Pam16, Pantr1, Pcbd2, Pdcd2, Pdcd2l, Phgdh, Pigx, Pigyl, Pin4, Pla2g7, Pno1,
Polr1f, Polr2f, Ppp1r35, Prkcg, Prpf38b, Prrt4, Psmc3ip, Psmd14, Ptms, Ptp4a1, Pts, Rabac1, Ramac, Ramp1, Rgcc, Rgs10, Rgs5, Rn18s, Rn28s1, Rnaseh2c, Rnd2, Rnu6, Rpa3, Rprml, Rps10,
Rps26, Rps27l, Rps3a1, Rps4l, Rtn2, Rundc3a, Rusc2, S100a13, Sap30, Scand1, Schip1, Sdhaf1, Sec61b, Selenof, Selenow, Serp1, Siva1, Slc39a10, Slc7a14, Smarcd3, Snhg12, Snrpf, Spcs3, Spock3, Spr,
Sptssa, Srsf12, Sspn, Sstr1, Stard10, Stmn3, Stmn4, Strap, Sumo3, Taf1d, Tax1bp1, Tesk1, Timm50, Timm8a1, Timp4, Tmed2, Tmem126b, Tmem160, Tmem205, Tmem238, Tmem242, Tmem50a, Tpgs1, Trappc2b, Trappc6a,
Trmt10c, Trnau1ap, Trnp1, Try10, Tst, Ttc27, Txnl4a, Uap1l1, Uba3, Ube2e1, Uchl5, Uqcrc1, Usp29, Vps36, Yif1b, Zfp1006, Zfp160, Zfp763, Zfp770, Zfp771, Zmat5

Down-regulated or lower (329):
0710007G10Rik, 1810015C11Rik, 2610319H10Rik, 2900011L18Rik, 2900017F05Rik, 2900027M19Rik, 4930518I15Rik, 4933411D12Rik, 4933427D14Rik, 5031439G07Rik, 5330403D14Rik, 5330423I11Rik, 5430434G16Rik, 5830427D02RIK, 6330415B21Rik, 6330418B08Rik, 6430411K18Rik, 6430571L13Rik, 6430590A07Rik, 6720477C19Rik, 9030205G03Rik, 9130020K20Rik, 9430064K01Rik, 9530053J19Rik, 9930031P18Rik,
A130010C12Rik, A430042F24Rik, A930004J17Rik, A930026I22Rik, Aatk, Abhd14b, Ackr1, Adgra3, Agrn, Agrp, Ahdc1, Akap8l, Aph1b, Apoa2, Arhgef11, Arl8a, Armcx2, Atad3a, Atf4, Atg16l2, Atp13a1, Atp1b2, Atp2c1, Atp6v1b2, Atp7a,
Atxn1, Atxn2, B230219J02RIK, Bicral, Bnip5, C030009J22Rik, C030013C21Rik, C030014C12Rik, C030027H14Rik, C030032G21Rik, C130040J23Rik, C130045I22Rik, C230037E05RIK, C230075M21RIK, C530036F05Rik, Cacna1a, Capn5, Carmil3, Cc2d1a, Cckbr, Ccl21a, Cd47, Cdh15, Celsr3, Cep131,
Cep164, Cercam, Cfap96, Cfp, Chrd, Clasrp, Cldn11, Cmip, Cmtr1, Col16a1, Col4a1, Col4a2, Copa, Copg2os2, Coro1c, Creg2, Cspg5, Csrnp1, Csrp1, Cyth3, D0Kist3, D130007C19Rik, D4Ertd681e, Dctn1, Dennd6b,
Dlg5, Dlk1, Dlx1, Dnaaf9, Dnajc3, Dpagt1, Dusp7, Dync1h1, Dynlrb2, Dzip1l, E430026H10Rik, Ebp, Eif2ak2, Eif2s3y, Elapor1, Eno2, Erdr1x, Erich5, Ern2, Etnk2, Exoc7, Fam222b, Fam3a, Fbxo10, Fbxo41,
Fbxo46, Fbxw17, Fcer1g, Fgf1, Firre, Flt1, Fmn2, Frmd4a, Frmpd3, Fstl4, Fyco1, Gab1, Gal, Gbp3, Ghrh, Gigyf1, Glg1, Glt8d1, Gm10304, Gm16496, Gm21992, Gm7609, Gm9911, Gmds, Gpc1,
Gpi1, Gpr107, Gpr17, Gramd4, Grn, Gtf3c2, Gtpbp2, Hapln4, Hcfc1, Hdac7, Hdgfl2, Herc2, Hirip3, Hr, Ifit3, Ifitm3, Igdcc4, Ina, Ints1, Iqsec3, Itpr1, Kcnb1, Klc1, Klhdc10, Klhl17,
Kmt2a, Kmt2d, Kmt5c, Lemd2, Lgals3bp, Lrrc45, Ltbp4, Maged1, Magee1, Map4k2, Mast3, Mecp2, Med12, Meg3, Mfsd2a, Mgat3, Miat, Morc2a, Mro, Mroh1, Mrps12, mt-Cytb, Mtcl3, Myo9b, Naip3l1,
Nav1, Ncam1, Neat1, Nhsl2, Nisch, Noc2l, Npr2, Npy, Nrbp2, Nrdc, Nsf, Nudt19, Nup210, Ocrl, Osbpl6, Pde4dip, Per2, Phactr4, Pi4ka, Picalm, Pik3r4, Pnisr, Pnma8a, Pnpla6, Polrmt,
Prdm2, Prdx2, Prelp, Prf1, Pkd1, Prr3, Psmd8, Rab5b, Rab6b, Raf1, Rapgefl1, Pan2, Rev3l, Rgl2, Rgs11, Rgs9, Rhbdf1, Rhbdl2, Rian, Rnf166, Rnf44, Rnpepl1, Rpl29, Rpn2, Rps15a,
Rsph1, S100a8, Scaf8, Scap, Sec16a, Selenon, Sema4b, Setd1a, Setd1b, Sh3pxd2b, Sirt4, Slc25a17, Slc2a1, Slc32a1, Slc6a11, Slc6a3, Snapc4, Snhg11, Sorcs3, Sox10, Spata7, Sppl2b, Srrm2, Srrt, Srsf4,
Srsf5, Ssrp1, St8sia2, Stard9, Stim1, Stimate, Stk36, Stxbp2, Supt6, Sympk, Syn1, Syne4, Syt4, Syvn1, Tagln2, Me1, Tchp, Tenm4, Tfdp1, Tmem130, Tmem181a, Tmem200b, Tmem219, Tns3, Tomm22,
Tra2a, Trpc2, Tspoap1, Ttc4, Ttr, Ttyh3, Tubb4b, Uap1, Ube2o, Ube3d, Ubg, Ubr5, Unc13b, Usp28, Vamp2, Wasf1, Wnk2, Wsb1, Xlr4a, Ywhae, Zbtb20, Zeb1os1, Zfhx2, Zfp235, Zfp512b,
Zfp692, Zswim8, Zxda, Zyx
